# CPC003 HCC515 24H-vesamicol-10.0

Organism: Homo sapiens
Source: Enrichr library LINCS L1000 Chem Pert
Set type: genes differentially expressed after treatment with a drug or compound
Resource: https://clue.io/

Up-regulated or higher (68):
- NBR1 (NBR1 autophagy cargo receptor)
- DELEC1 (deleted in esophageal cancer 1)
- ALG12 (ALG12 alpha-1,6-mannosyltransferase)
- TMEM131L (transmembrane 131 like)
- YME1L1 (YME1 like 1 ATPase)
- ARHGAP12 (Rho GTPase activating protein 12)
- MAP2K2 (mitogen-activated protein kinase kinase 2)
- CAD (carbamoyl-phosphate synthetase 2, aspartate transcarbamylase, and dihydroorotase)
- FOSL1 (FOS like 1, AP-1 transcription factor subunit)
- MEIS3P1 (Meis homeobox 3 pseudogene 1)
- NPHP4 (nephrocystin 4)
- BICD2 (BICD cargo adaptor 2)
- INTS9 (integrator complex subunit 9)
- ARFIP1 (ARF interacting protein 1)
- ITGA2 (integrin subunit alpha 2)
- DUSP7 (dual specificity phosphatase 7)
- COL4A3 (collagen type IV alpha 3 chain)
- TMEM109 (transmembrane protein 109)
- KCNJ16 (potassium inwardly rectifying channel subfamily J member 16)
- AKAP6 (A-kinase anchoring protein 6)
- MT1G (metallothionein 1G)
- ADCYAP1 (adenylate cyclase activating polypeptide 1)
- ATP6V0C (ATPase H+ transporting V0 subunit c)
- CNPY3 (canopy FGF signaling regulator 3)
- RAB11FIP2 (RAB11 family interacting protein 2)
- ABCC6 (ATP binding cassette subfamily C member 6)
- MTMR7 (myotubularin related protein 7)
- CYLD (CYLD lysine 63 deubiquitinase)
- ACTL7A (actin like 7A)
- IL15 (interleukin 15)
- POLD4 (DNA polymerase delta 4, accessory subunit)
- KCNK15 (potassium two pore domain channel subfamily K member 15)
- PDLIM4 (PDZ and LIM domain 4)
- ABCG1 (ATP binding cassette subfamily G member 1)
- TRPM3 (transient receptor potential cation channel subfamily M member 3)
- KERA (keratocan)
- OSBPL7 (oxysterol binding protein like 7)
- TNK2 (tyrosine kinase non receptor 2)
- NTRK2 (neurotrophic receptor tyrosine kinase 2)
- KIR3DL1 (killer cell immunoglobulin like receptor, three Ig domains and long cytoplasmic tail 1)
- IL13RA1 (interleukin 13 receptor subunit alpha 1)
- PGGT1B (protein geranylgeranyltransferase type I subunit beta)
- BUB1 (BUB1 mitotic checkpoint serine/threonine kinase)
- INO80B (INO80 complex subunit B)
- CDKN2A (cyclin dependent kinase inhibitor 2A)
- TJAP1 (tight junction associated protein 1)
- ABI2 (abl interactor 2)
- QTGAL (queuosine-tRNA galactosyltransferase)
- OAT (ornithine aminotransferase)
- CYP1A2 (cytochrome P450 family 1 subfamily A member 2)
- ATP6V0A2 (ATPase H+ transporting V0 subunit a2)
- KIF22 (kinesin family member 22)
- TAOK1 (TAO kinase 1)
- KLHL9 (kelch like family member 9)
- ITGA10 (integrin subunit alpha 10)
- AGPAT5 (1-acylglycerol-3-phosphate O-acyltransferase 5)
- KDM4A (lysine demethylase 4A)
- H2BC21 (H2B clustered histone 21)
- CLCNKB (chloride voltage-gated channel Kb)
- AASS (aminoadipate-semialdehyde synthase)
- NFIB (nuclear factor I B)
- ARSD (arylsulfatase D)
- KAT8 (lysine acetyltransferase 8)
- NCR3 (natural cytotoxicity triggering receptor 3)
- ADRA2A (adrenoceptor alpha 2A)
- ADRA2B (adrenoceptor alpha 2B)
- IQSEC3 (IQ motif and Sec7 domain ArfGEF 3)
- KCNK5 (potassium two pore domain channel subfamily K member 5)

Down-regulated or lower (38):
ZNHIT2 CLDN7 ADAMTS7 CLN8 PGRMC1 HHEX SLC25A16 CETN3 APEH SNTB2 CYP3A43 IGFBP1 ZNF83 CASP1 ART3 ZNF783 IGFBP3 CASP10 CMPK1 SLC27A3 ZNF821 CMAS CDC42 CD7 NR3C1
ZNHIT3 CPNE3 CYP2A6 ZNF79 ASAP3 SEC61A2 ZNHIT6 HEATR1 ZNF862 NMT1 DNAJB4 CYP2A7 GABRA4
